GSE144441 Ctrl-vs-T2D Hs RNAseq Skin
Homo sapiens, Enrichr library Diabetes Perturbations GEO 2022

Study: GSE144441
Set type: genes differentially expressed in disease samples or models against controls
Resource: https://appyters.maayanlab.cloud/#/Gene_Expression_T2D_Signatures

Up-regulated or higher (226):
OSBP2, FAHD2A, RHOB, NSUN3, HCAR1, ITPR3, ATAD2B, IRF6, STIL, TPPP, RNPEPL1, AHDC1, IFT25, NINJ1, NHLH1, VMA22, ABHD16A, NAPA, DES, BCL2, IRF4, ELOVL7, PCYOX1, LRTOMT, GCH1,
CLTCL1, CNR1, ORC1, CLCA4, OR51E2, ACAD9, RPS6KA6, NBPF11, VTI1A, MOGAT3, TRABD2A, PLPPR2, DNAJC24, NAALADL2, GET4, CXCL2, CNPY2, EIF3B, PLEKHG5, UBE2L3, PILRB, UNC45A, MYOCD, SLCO1A2, SPIB,
DHFR, EML5, SRM, SYNM, GSTM1, SLFN12L, EHD1, POU2F3, MYC, ADAM15, GLUD1, USP2, ECE1, CNTNAP3, PXYLP1, UBQLN1, AADAT, CCDC137, ACAP3, TYW5, NOMO2, TRIM4, FAM193B, PLIN4, OBSL1,
NME6, AP5B1, LYRM7, CLEC3B, SHC4, KCTD13, MLXIP, RAB40C, VDR, TSC22D3, PGPEP1, D2HGDH, KIF1A, PTPRC, IFT81, SUMF1, RGS2, GHR, TJP2, UBE4B, PSAPL1, ADGRG1, RPL18A, PPP1CA, SLC44A5,
FXR2, PTPRF, ARHGEF4, RP1L1, METTL8, CPSF1, SLC30A4, KIAA1614, PARK7, TCAIM, TMEM145, SYT10, ZNF772, HEBP2, MLLT1, MAX, STRBP, SYT12, BTRC, SH3GLB2, TAF1C, MRPL34, CYB5B, SYT8, SPIRE2,
PER1, EMILIN3, HSD17B7, UST, MTRF1, COBL, MAPK6, EVA1C, DEF8, AMDHD1, GPC1, APOLD1, NUP160, TMEM132B, SRGAP2C, ASS1, TAF6, CD3G, BRD10, IL23R, DNAH11, ITPKC, WNT7B, NCMAP, CHP2,
FOS, TIPARP, XKR4, IGSF10, VPS45, MX2, AMOTL2, GJB3, PSMD8, LRRC57, HIP1R, PRR27, PAMR1, HDAC11, SPATA18, AK1, CGN, ZNF511, CHODL, SARNP, FKTN, TMOD1, SUSD2, DRC3, KIF21A,
EMC1, PFKP, KRT77, FASTKD4, TIMM17B, B4GALNT3, ACBD4, FOXQ1, ESCO2, UNC13B, INO80D, ARHGAP42, ASB16, NLRP12, QRICH1, FOXH1, RBM43, ILDR2, LANCL3, CERS2, DEGS1, TSNARE1, SLC25A43, ERVK3-1, ADRM1,
PHRF1, APLF, CCR4, ATG10, CAMSAP1, TMEM186, IFIT1, ALDH5A1, ZNF574, BUB1B-PAK6, EFTUD2, PTP4A3, DESI1, GCNT2, PLEKHA5, CACUL1, PANX1, NKD1, CDH7, ZDHHC11, PRKAG2, RPL37, UBAC2, STARD8, JRK,
TDP2
